Esmolol (hydrochloride)_HOP62
Homo sapiens, Harmonizome dataset Tahoe Therapeutics Tahoe 100M Perturbation Atlas

Esmolol (hydrochloride) perturbation in HOP62 cell line (Tahoe Therapeutics)

Set type: drug perturbation
Association: gene-drug perturbation associations by differential expression of gene following drug perturbation
Measurement: gene expression by RNA-seq

Increased expression (100):
- GAPDH (glyceraldehyde-3-phosphate dehydrogenase)
- FAM13A (family with sequence similarity 13 member A)
- SERPINE1 (serpin family E member 1)
- PABPC1 (poly(A) binding protein cytoplasmic 1)
- ELL2 (elongation factor for RNA polymerase II 2)
- UACA (uveal autoantigen with coiled-coil domains and ankyrin repeats)
- SLC6A6 (solute carrier family 6 member 6)
- COL6A2 (collagen type VI alpha 2 chain)
- SEPTIN9 (septin 9)
- FNDC3B (fibronectin type III domain containing 3B)
- SMAD3 (SMAD family member 3)
- ITGA3 (integrin subunit alpha 3)
- MYH9 (myosin heavy chain 9)
- FN1 (fibronectin 1)
- FOSB (FosB proto-oncogene, AP-1 transcription factor subunit)
- TGFBI (transforming growth factor beta induced)
- LOC112694756 (uncharaterized LOC112694756)
- BHLHE40 (basic helix-loop-helix family member e40)
- SPAG9 (sperm associated antigen 9)
- DUSP6 (dual specificity phosphatase 6)
- SHB (SH2 domain containing adaptor protein B)
- MCL1 (MCL1 apoptosis regulator, BCL2 family member)
- KPNA4 (karyopherin subunit alpha 4)
- NAMPT (nicotinamide phosphoribosyltransferase)
- FTH1 (ferritin heavy chain 1)
- HSP90AB1 (heat shock protein 90 alpha family class B member 1)
- UBA6 (ubiquitin like modifier activating enzyme 6)
- MT2A (metallothionein 2A)
- HILPDA (hypoxia inducible lipid droplet associated)
- ZNF292 (zinc finger protein 292)
- ITGA5 (integrin subunit alpha 5)
- NGLY1 (N-glycanase 1)
- HELZ (helicase with zinc finger)
- POLR2A (RNA polymerase II subunit A)
- EGR1 (early growth response 1)
- FLNA (filamin A)
- ADM (adrenomedullin)
- RNF24 (ring finger protein 24)
- RLF (RLF zinc finger)
- HSPA8 (heat shock protein family A (Hsp70) member 8)
- TXNIP (thioredoxin interacting protein)
- SETD5 (SET domain containing 5)
- KLF7 (KLF transcription factor 7)
- SLC2A3 (solute carrier family 2 member 3)
- MIMS1 (mitochondrial inner membrane structural 1)
- FLNB (filamin B)
- DDIT4 (DNA damage inducible transcript 4)
- MSN (moesin)
- COL6A1 (collagen type VI alpha 1 chain)
- RNMT (RNA guanine-7 methyltransferase)
- CD109 (CD109 molecule)
- USP3 (ubiquitin specific peptidase 3)
- LOX (lysyl oxidase)
- GOLGA4 (golgin A4)
- KMT2E (lysine methyltransferase 2E (inactive))
- ANKRD28 (ankyrin repeat domain 28)
- RPL3 (ribosomal protein L3)
- ATP13A3 (ATPase 13A3)
- DNMBP (dynamin binding protein)
- WDR45B (WD repeat domain 45B)
- MIS18BP1 (MIS18 binding protein 1)
- ATP2B1 (ATPase plasma membrane Ca2+ transporting 1)
- ITPR3 (inositol 1,4,5-trisphosphate receptor type 3)
- KMT2C (lysine methyltransferase 2C)
- YBX3 (Y-box binding protein 3)
- PLEC (plectin)
- SPTBN1 (spectrin beta, non-erythrocytic 1)
- UBR5 (ubiquitin protein ligase E3 component n-recognin 5)
- TGFB1 (transforming growth factor beta 1)
- APP (amyloid beta precursor protein)
- CAPRIN2 (caprin family member 2)
- RPS2 (ribosomal protein S2)
- HP1BP3 (heterochromatin protein 1 binding protein 3)
- SEC24A (SEC24 homolog A, COPII component)
- HPCAL1 (hippocalcin like 1)
- P4HB (prolyl 4-hydroxylase subunit beta)
- NUP58 (nucleoporin 58)
- DOT1L (DOT1 like histone lysine methyltransferase)
- OGA (O-GlcNAcase)
- NR3C1 (nuclear receptor subfamily 3 group C member 1)
- RBPJ (recombination signal binding protein for immunoglobulin kappa J region)
- DHX15 (DEAH-box helicase 15)
- MAP4K4 (mitogen-activated protein kinase kinase kinase kinase 4)
- TIMP1 (TIMP metallopeptidase inhibitor 1)
- PRRC2A (proline rich coiled-coil 2A)
- VMP1 (vacuole membrane protein 1)
- SRP54 (signal recognition particle 54)
- RB1CC1 (RB1 inducible coiled-coil 1)
- COPA (coat protein complex I subunit alpha)
- AXL (AXL receptor tyrosine kinase)
- AFDN (afadin, adherens junction formation factor)
- IRS2 (insulin receptor substrate 2)
- P4HA1 (prolyl 4-hydroxylase subunit alpha 1)
- PDE10A (phosphodiesterase 10A)
- UBE2O (ubiquitin conjugating enzyme E2 O)
- SUPT6H (SPT6 homolog, histone chaperone and transcription elongation factor)
- MIDEAS (mitotic deacetylase associated SANT domain protein)
- RPL28 (ribosomal protein L28)
- NECTIN2 (nectin cell adhesion molecule 2)
- AGRN (agrin)

Decreased expression (100):
VIM, TMSB10, KCNMA1, IGF2, CDH13, ASPH, CALM1, HSPA5, AHNAK, EXT1, TPT1, LAMB3, CXCL8, HMGA2, COL5A1, MYO10, NALF1, NAV1, MAML3, HSP90AA1, RAI14, CLMP, ENO1, CCND1, FRMD4A,
DIAPH2, RPS24, RPL35A, PRSS23, HSP90B1, TAS2R14, TPM4, RPLP1, ZBTB20, AFF3, RRBP1, INHBA, PITPNC1, S100A10, CALR, F3, TPM1, CDK6, P4HA2, ANXA2, FMN1, RPL34, PLOD2, ARHGAP22, PFKFB4,
SLC16A3, ATRX, PGK1, AGAP1, KPNB1, ITPR2, RPL31, DCBLD2, MMP14, ERGIC1, ACTG1, ATXN1, KIAA1549L, ZBTB38, HNRNPA2B1, RBMS3, TUBB6, EGFR, DST, AKAP12, PRELID2, ITGB1, MYL12A, RPS8, CAPN2,
TM4SF1, MARCKS, YWHAB, SUPT3H, TPI1, PMEPA1, CALM2, SIPA1L1, CDCP1, GNAS, CUX1, CANX, PRKCA, PRH1, NAV3, MTDH, HNRNPU, BCAT1, GNB1, IL1RAPL1, BRIP1, KCNQ5, RAD51B, PTMA, TMSB4X
